Organism: Homo sapiens
Source: Harmonizome dataset Tahoe Therapeutics Tahoe 100M Perturbation Atlas
Set type: drug perturbation
Association: gene-drug perturbation associations by differential expression of gene following drug perturbation
Measurement: gene expression by RNA-seq

Increased expression (100):
SERPINE1 ERRFI1 FNDC3B PLOD2 ENO1 FN1 SPTBN1 AFDN DDIT4 PGK1 HIVEP2 KDM3A TF ELL2 NDRG1 DTNA ERO1A LDHA INSIG2 SAMD4A GBE1 SDC4 DSPP APOB PCBP2
PTTG1IP SCD SORL1 FLNB ZNF292 P4HA1 NEDD4L FBF1 HELZ RBM39 VEGFA FMNL2 BTAF1 DSCAM NGLY1 RPL3 PEG3 MYH9 WDR45B EGLN1 NEDD9 TRIO HOOK2 TNS1 GRK3
EIF3A LRMDA AKAP12 PDPK1 NUP58 WWC2 RUNX1 AGAP1 FHIP1A MACF1 BHLHE40 NBAS HSP90AB1 QKI PRELID2 MSI2 MYO1B PRAG1 RBPJ MLLT10 ACSL4 KIF1B PTPRM BNIP3L SESTD1
KMT2C MAP2K1 AHNAK RPL4 MTSS1 SEC24A ARFGEF3 RLF RALGAPA2 BNIP3 SOD2 RERE PFKFB3 UACA ARRDC3 UBA6 TBC1D22A SLC41A2 BBX RYBP RNMT YEATS2 SLC2A3 TOP1 ESYT2

Decreased expression (100):
IGF2, SERPINA1, NKD1, SERPINA3, EHBP1, PTCHD4, C3, VCL, EGR1, GPC6, ITGAV, TPT1, GAPDH, EIF2AK2, NRIP1, RPS6, FARP1, RPS8, DLC1, STAT1, DNAH17, PLCB1, LMCD1, TIMP1, ZBTB20,
ITPR2, FOXP1, DCBLD2, ITGA1, RPL34, ITGA2, ANKRD1, EIF4G3, RIGI, BPTF, MAML2, ZNF644, APOA2, ACTN4, UBASH3B, RPLP1, BCL2L1, TNFSF14, IGFBP1, PDLIM5, SRGAP1, MT2A, KIF21A, FILIP1L, ROCK2,
LGR5, GCC2, NFE2L2, GNAS, RRBP1, TNFRSF21, TPM1, HNMT, RPS24, SCN9A, AHR, CTDSPL, EIF5B, RPL37, SYNJ2, BMPR2, TM4SF1, SLC38A2, CCN2, DOCK4, CAMK2N1, FTH1, GPAM, VMP1, MBNL1,
RPS19, LIMS1, ESF1, TAX1BP1, SYN3, ARID3A, STXBP5, FAM135A, PELO, HSPD1, DST, GOLGB1, SLC6A14, ARIH1, TRMT11, MBD5, AOPEP, RPS25, ZNFX1, PTPRK, THBS1, DSTN, COBLL1, ACYP2, RPL31

Gene list: Roxadustat_HepG2/C3A
Roxadustat perturbation in HepG2/C3A cell line (Tahoe Therapeutics)
